Experiment: REST SIRNA MDAMB231 HUMAN GSE63609 RNASEQ DOWN
Species: Homo sapiens
Database: ChEA3 benchmark signatures
Content: genes that go down after a single transcription factor is knocked out, knocked down or overexpressed (GEO study)

Genes (242):
ADGRG6, MTRNR2L11, MIPOL1, SMC4, RPS3A, BLTP1, RPL21, PSME4, MRPS35, RPS20, SACS, VPS13C, IDS, USP34, GLO1, PRKDC, PSD3, DEPDC1, RPS23, G3BP1, EPHA5, CLTC, RPL35A, SON, COL5A2,
EEF1A1, ANKRD28, CUL4A, NDC1, TMX3, RTKN2, CLOCK, PRRC2C, FTH1, CDK1, MYOF, ASTN2, FANCI, USP24, SF3B1, KIF14, CHMP2B, NF1, PTPN11, GLS2, XRCC5, HIGD1A, MTMR4, ZFHX4, SOCS6,
LDHA, MAL2, FSIP2, ADK, MTDH, KNL1, RANBP2, NBEA, MTRNR2L10, ANK3, LRRK1, CAV1, SERP1, PPP1CC, MTRNR2L8, CDC27, FRK, RBPJ, SACK1A, PPIP5K2, HNRNPA1, RPAP2, NUDT3, HMGN2, TWF1,
BUB1, ASPM, PTMA, RPS6, THAP12, TMBIM6, MTRNR2L12, SLC22A5, ITPRID2, SFT2D2, INTS8, SAMD8, SRSF1, CALM1, DENR, VPS13A, CSNK1A1, UTRN, CCDC14, FAM91A1, CENPE, DOCK7, ZNF638, PPP2R5E, DSEL,
RPL26, RBM3, ZNF248, EIF4A2, SMG1, TMEM45A, ALDH1A3, CTSC, SFPQ, RPL31, AHNAK2, DST, OSBPL8, USP1, PPP1R15B, ATM, MPRIP, HOXA13, USP9X, WDHD1, H2AZ1, IARS1, TPD52, CAPN2, MORC4,
MKI67, BIRC6, AREG, GPD2, RPL7, KPNA2, AGPS, NUCKS1, LRBA, TPX2, ATP2B1, ADGRF1, PCNX4, CDKN3, LAMA4, AHNAK, RPS27, BLOC1S6, TUBA1B, MSH2, ALMS1, TMED2, ACTR2, TAOK1, UQCRB,
CALB1, ARHGAP29, HERC4, FABP4, TBL1XR1, ARHGEF12, GFPT1, PABPC1, EIF3E, ADGRV1, ELK4, TBC1D8B, MET, MTRNR2L1, PHLDA1, CCT6A, TAX1BP1, INPP4B, ACTG1, DKK1, TASOR, TACC1, ECT2, EIF4B, ARHGAP11A,
LPGAT1, TOX4, CENPF, BMI1, MDM4, BZW1, HSPA8, XPO1, TTC3, RPL17, EIF4G2, CCT2, UBE2E1, ARMC1, FAM149B1, DCP2, INTU, RPL9P8, ANLN, CBX5, HECTD1, DYNLL1, RPS7, NPEPPS, CPNE3,
PAPOLA, SERPINB5, DNAJC10, STXBP5, UHMK1, SLC25A21, NUDT21, COMMD3, CDK6, EPCAM, NCKAP1, TMPO, VCL, SLC20A1, YWHAZ, DCAF13, BPTF, DEK, CCNB1, CCT5, KPNA5, RPL23, HELLS, SYNE2, KIAA1328,
ANKRD50, DYNC1H1, MIB1, HMGA2, AGR2, EXOC5, RAD21, CALM2, PGM5, TOP2A, HSPH1, SET, HSP90AA1, PPP1CB, RPL6, PURB, CTNNAL1
